Organism: Homo sapiens
Source: Harmonizome dataset Tahoe Therapeutics Tahoe 100M Perturbation Atlas
Set type: drug perturbation
Association: gene-drug perturbation associations by differential expression of gene following drug perturbation
Measurement: gene expression by RNA-seq

Increased expression (100):
SERPINE1 VEGFA EEF2 MYH9 DSPP SPTBN1 PEG3 SDC4 RPL3 PTTG1IP DDIT4 HSP90AB1 AFDN SORL1 BHLHE40 EIF3A TNS1 TNIP1 SAMD4A C3 NFE2L1 MAP4K4 HNRNPA2B1 HNRNPA1 APLP2
CLTB KRT8 PLEC NONO KDM3A NEDD9 ERRFI1 HIVEP2 MACF1 SRRM2 KIZ CFB IGF2BP2 ZMIZ1 EEF1A1 NOLC1 AHSG HNRNPU TF NKD1 NFKBIZ LDHA NCOR2 LOC112694756 CP
EPB41L2 PRRC2C CEP250 APOE PCBP2 SESTD1 PRKAR1A IGF1R BCL3 KRT18 MLLT10 GFPT1 SOD2 PTPRM SEPTIN9 KTN1 ANKRD11 PPP6R3 SERPINA5 FLNB OGA INSIG2 FXR1 RAB6A DBN1
YBX1 HNRNPF ARGLU1 CPNE1 HSPA9 MED15 SET DNAJB1 CALR HSPA8 TPM3 LUC7L3 IGFBP3 LRRFIP1 RAPGEF1 EEF1G HNRNPA3 YWHAE EFHD2 SFTPA2 HSPA1A ELL2 EML4 SF3B1 GIGYF2

Decreased expression (100):
IGF2, SERPINA1, GAPDH, ITGA2, MT2A, PLCB1, SLC38A2, TIMP1, APOB, TPT1, GPC3, IGFBP1, RPS8, EHBP1, RPLP1, FN1, RPS12, RPS24, ITGB1, SCD, APOA2, GPC6, RPL37A, SERPINA3, GBE1,
ZBTB20, SVIL, TM4SF1, VCL, ATXN1, RPLP2, RPS23, ZMYND8, RPS29, CCL20, RPL26, RPLP0, RPL34, RPS13, MAN1A1, JMJD1C, DHRS2, IER3, EGR1, RPS15, RPS3, RPS10, RPS21, RPS6, HMGA1,
RPL32, SPATS2L, TM9SF3, RPS19, RPL10A, RPL11, IRF2BP2, FTL, RPS5, RPS27A, RPL5, MALRD1, STAT1, EIF2AK2, RPL31, AKAP12, ITGAV, ACSL4, ASPH, MBD5, RPS25, TMEM123, RPS16, ISG15, KIF21A,
PTCHD4, HS2ST1, DEK, MCL1, SLC16A3, ROCK2, EPS8, MBNL3, RPS11, SOS1, EXT1, TGFBR2, STAU1, RPL23, PHF3, RPL27, RPL30, RTN4, TXNIP, PNRC1, FOXP1, YWHAB, TAS2R14, ID1, FRMD5

Set: Drospirenone_HepG2/C3A
Drospirenone perturbation in HepG2/C3A cell line (Tahoe Therapeutics)
